Gene set: Expression In Quadriceps Muscle Of HSALR 41 Myotonic Dystrophy Mice (MOE430A Array) GSE14691
Species: Homo sapiens
Database: Enrichr library HDSigDB Human 2021
Study: GSE14691
Set type: gene signatures collected for Huntington's disease research
Resource: https://www.hdinhd.org/

Genes (641):
ABCB1, ABCB7, ABCC5, ACAD11, ACOT9, ACSL4, ACTB, ACTC1, ACTN1, ACTN4, ACTR10, ACTR1B, ACVR2A, ACYP1, ADAMTS1, ADGRL4, ADHFE1, ADORA2A, AFF1, AFF4, AGPAT1, AGTPBP1, AHCYL1, AHNAK, AHR,
AK4, AK4P3, AKAP12, AKAP9, AKIRIN1, ALPK3, ALYREF, AMIGO1, AMY1A, AMY1B, AMY1C, AMY2A, AMY2B, ANGPTL2, ANK3, ANKRD44, ANXA11, ANXA4, AP2A2, AP3B1, APCDD1, APH1A, APLNR, APP, APPL2,
AQP1, ARAP3, ARHGAP5, ARL8B, ARMH4, ARNT, ARPC4, ARPP19, ARPP21, ART5, ASH2L, ASPH, ATG101, ATMIN, ATP1B4, ATP8A1, ATXN2, B2M, B3GALNT2, B3GNT2, BCAR3, BEX1, BEX2, BICD2, BMPR2,
BNIP3L, BRWD1, BTG1, BZW1, CA14, CACNG1, CALCRL, CALD1, CALM2, CALM3, CALML4, CAMK1D, CAMK2D, CANX, CASP12, CAV1, CAV2, CAVIN2, CBR1, CCDC136, CCND1, CCND2, CCNDBP1, CCNH, CCNL2,
CD274, CD2BP2, CDADC1, CDC42EP3, CDH4, CDH5, CDKN2C, CEBPB, CELF1, CELF2, CEP19, CEP68, CERT1, CGREF1, CHM, CHMP3, CHODL, CHRNA1, CLCN1, CLEC14A, CLPB, CLU, CNOT6L, CNTNAP2, COA5,
COG6, COL4A5, COPRS, CORO6, COX15, CP, CPD, CPNE2, CRHR2, CRIM1, CRK, CRKL, CSNK2A2, CSTF2, CTCF, CTSB, CTSC, CYB5A, CYB5R3, DAPK2, DDX18, DDX21, DDX46, DDX6, DENND4C,
DIAPH1, DKK3, DNAJC18, DNMT3A, DOCK9, DRAM1, DTNA, DYRK1A, DYSF, EBF1, EBF3, ECM1, EEF2K, EFR3A, EHD2, EIF3A, EIF4E3, EIF4G1, ELF2, ELOVL5, EMC10, ENG, ENPP5, EOGT, ERCC6L2,
ERGIC2, ETS1, EVI2A, EXOC6, EYA4, FABP4, FAM43A, FBL, FBP2, FLT1, FOXK2, FSCN1, FUS, GADD45A, GALNT7, GBP1, GBP2, GBP3, GBP4, GBP7, GCA, GDAP1, GET4, GGA2, GGTA1,
GIMAP4, GJA1, GJC1, GLG1, GLUL, GNPTAB, GPBP1L1, GPC4, GPR137B, GPRC5B, GRB10, GREM2, GSTM1, GSTM2, GSTM5, GYS1, H4C1, H4C11, H4C12, H4C13, H4C14, H4C15, H4C16, H4C2, H4C3,
H4C4, H4C5, H4C6, H4C8, H4C9, HAL, HIBCH, HIF1A, HIPK2, HIPK3, HNRNPA1, HNRNPA1L2, HNRNPA1L3, HNRNPDL, HOXA10, HOXC8, HOXD8, HPGD, HR, HSPA2, HSPB2, HSPB7, HSPB8, HTRA1, ICAM2,
IFT122, IGBP1, IGBP1C, IGF2R, IGFBP5, IGFBP7, IGHM, IKBKG, INPP4A, INTS6, IQCJ-SCHIP1, IRF1, IRGM, ISOC1, ITGA6, ITGAV, ITGB1, ITPR1, ITPRID2, ITSN1, JADE1, JUN, KANK3, KCNAB1, KCNB1,
KCNC4, KCNJ8, KCNQ5, KDM2B, KDM7A, KIAA1217, KIF1B, KIF2A, KITLG, KLC1, KLF5, KLF9, KMT5B, KPNB1, KRT18, LAMA2, LANCL1, LAPTM4B, LASP1, LDB3, LGALS9, LGALS9B, LGALS9C, LIMS1, LMBR1,
LMO4, LMOD2, LNX2, LTA4H, LTBP1, LUC7L2, LYN, LYZ, MACIR, MACROD2, MAGIX, MAN1A1, MAN2C1, MAP1B, MAP1LC3A, MAP2K3, MAP3K12, MAP3K20, MAP3K3, MAP3K5, MAPK9, MARCHF7, MARCKS, MED12, METTL21A,
MFSD1, MIB1, MINDY1, MKNK2, MMD, MPST, MPZ, MR1, MTAP, MTPN, MUSK, MUSTN1, MVB12B, MXD4, MYBPH, MYH1, MYH11, MYH3, MYL4, MYL9, MYLK, MYO1C, MYO5A, NAB2, NACC2,
NDFIP1, NDRG1, NECTIN3, NET1, NEURL1, NFATC2, NFE2L1, NIN, NIPSNAP2, NOCT, NOL3, NORAD, NOTCH3, NPHP3, NPLOC4, NPR2, NQO2, NR1H2, NR2F1, NR2F2, NRP1, NUDT6, NXN, OAZ2, OGA,
OPN1LW, OPN1MW, OPN1MW2, OPN1MW3, ORC4, ORMDL1, OTUB1, PABIR1, PACSIN3, PAK1, PALMD, PANX1, PCBP2, PCM1, PCMT1, PDE4B, PDE4DIP, PDE7A, PDGFRB, PDLIM7, PDXDC1, PDXDC2P, PDXP, PEX5, PFDN2,
PFKFB2, PFKFB3, PFN1, PHF20, PHLDA3, PIGQ, PIGX, PIP5K1A, PITX2, PJA1, PKIG, PLA2G7, PLCB4, PLEKHO1, PLP1, PLP2, POLR3E, POPDC1, PPP1CB, PPP1R15B, PPP1R1A, PPP6C, PREPL, PRKACB, PRKCE,
PRPF40A, PRRC1, PRXL2C, PSD3, PSMB2, PSMF1, PSTK, PTMS, PTOV1, PTP4A1, PTX3, QSER1, QSOX1, RAB11FIP5, RAB40A, RAB40AL, RAB40B, RAI14, RALA, RAMP2, RASA1, RASGRP2, RASSF3, RBM28, RBM39,
RBPMS, RCAN2, REEP3, RETREG1, RETSAT, RFLNB, RGS4, RGS5, RHPN2, RHPN2P1, RMDN1, RND3, RNF103-CHMP3, RNF114, ROBO4, ROCK1, ROCK2, ROM1, RPS6KA3, RRAD, RRAGA, RRAGD, RRP1, RRP12, RTN4IP1,
RUSC1, RXRG, S100A4, SAP30, SASH1, SAT1, SCAF8, SCARB1, SCHIP1, SEC31A, SEC63, SEMA3C, SERF1A, SERF1B, SERPINB1, SERPINB6, SF3B1, SFSWAP, SGCB, SGCD, SGCG, SGIP1, SH3D19, SH3KBP1, SHANK3,
SHE, SIX2, SLC11A2, SLC15A5, SLC16A3, SLC28A2, SLC29A1, SLC38A4, SLC47A1, SLC47A2, SLN, SLU7, SMARCA5, SMC4, SMTNL1, SMYD1, SND1, SORT1, SOX17, SOX7, SP3, SPARC, SPARCL1, SPCS2, SPIN1,
SPRED2, SPTAN1, SRSF6, SSX2IP, ST3GAL2, ST3GAL5, ST6GALNAC4, STAT5B, STAU2, STEAP4, STT3B, STXBP4, STYX, SULT1A1, SULT1A2, SULT1A3, SULT1A4, SVBP, SYNC, SYNCRIP, SYNE1, TAGLN, TBC1D1, TBL1XR1, TCEAL3,
TCEAL5, TCEAL8, TCF15, TECPR1, TEKT1, TGFB3, TGFBR1, TGFBR2, THOC1, TIA1, TIAL1, TIAM1, TIAM2, TIMP2, TIMP4, TINAGL1, TJAP1, TJP1, TLN1, TM9SF4, TMBIM1, TMED10, TMED5, TMEM106B, TMEM123,
TMEM135, TMEM161A, TMEM234, TMOD3, TMPO, TNFAIP2, TNFRSF19, TNS1, TOB2, TOM1L2, TP63, TPM1, TPPP3, TRAK1, TRDN, TRIP12, TSPAN13, TSPAN14, TSPYL1, TSPYL6, TST, TUBB6, TWSG1, TXNL1, TZMP1,
UBE2G2, UBE2I, UBE2J1, UBFD1, UBP1, UBTF, UBXN4, UCHL1, UCKL1, USP20, USP9X, USP9Y, UVRAG, VAMP1, VASP, VCL, VEGFD, VPS37A, VPS37C, WASHC4, WBP1L, WFDC1, WWC2, WWTR1, XPR1,
YAP1, YWHAG, YWHAQ, YWHAZ, ZBTB7B, ZC3H11A, ZC3H11B, ZFHX3, ZMYND11, ZNF106, ZNF275, ZNF280D, ZNF451, ZNF787, ZNRF2, ZXDC
